MCF7 AMISULPRIDE 100NM 24H
Homo sapiens, Enrichr library Sciplex Drug Perturbation Signatures 2025

Set type: genes differentially expressed after treatment with a drug or compound
Resource: https://jaspar.elixir.no/

Up-regulated or higher (500):
SH3RF1 BSG SMARCC2 ARID5B RPS19 PURA RFX1 PARP4 TAPBP CORO1B HDAC2 GSE1 CCDC47 CRTC3 EHBP1 RPL37 PRKCE ABL2 PSD3 CDKAL1 ERBB4 WDHD1 CDK6 RHPN2 PUM2
RRP1B STIL TAF15 EP400 POLR3C SET FOXK2 GATA3 DNAJA3 STX16 SLX9 RTN4 ZNF33B KANSL1 RPS5 UBXN2A HSP90AB1 PSMD6 LLGL2 HDGFL3 POLA1 NFATC2IP HMGN1 COPS3 MED13
TRIM33 MCUB PNPT1 HSP90B1 PNKD RNF130 PTPRK KRT19 TRAF3 BRD4 MAN1A2 TAF3 UBXN1 DDX60 CDK17 HNRNPF PPP3CB TMTC2 CYRIB RNF213 BRIP1 CTNND2 BTN3A3 NBPF15 PSMB1
PFN1 CALM1 PTPRG MRPS23 P4HB PTMA SPATS2L KRIT1 UBN2 PUM3 UXT ZKSCAN1 PRRC2C HDLBP RIGI TET3 RPS17 NME1 RPS11 YWHAB DENND4A UBE3D MYBL2 HRNR MYOF
RPSA NRF1 PLOD3 SKA2 ELP2 CGGBP1 LARGE1 GART CDK12 FNDC3B EIF3H COG7 WWOX DNM2 OAS3 CAND1 RALGAPB HUWE1 TRIM56 AGO3 CTSB PCF11 SMARCA4 PRKAR2A ASTN2
HINT1 USP37 NAP1L1 RBM3 PHACTR2 MYO1D TPD52 RPS23 PUS7 RALY TMEM178B PA2G4 NAA15 ATXN2 TULP3 RNF24 RPLP0 RPS16 RPL8 GALNT6 NAA35 TSLIG1 PTK2 SYNJ2BP ACOX1
STC2 KRT8 SYDE2 TRIM37 NBEAL1 MB21D2 AP2S1 PCDHB16 OSBP2 GAB2 ITGB5 ASF1B NUCKS1 EIF3J MAPKAP1 UBE2D3 SNF8 RACK1 SRSF2 EIF5B EIF2AK2 TASOR2 SMAD3 ZNF609 CSDE1
CAMKMT SRRM2 YY1 MARVELD2 ROCK1 ATP5F1E CLTC RUBCN PPP1CB FARSA MBOAT7 RAPGEF1 RPL39 SUPT16H RNASE3 KDELR1 LARP1B EIF5AL1 HIPK1 ARID4B AUTS2 SPDEF LUZP1 ARHGAP35 RPS3
HM13 PDS5A TOM1L1 SPG7 RBM15 BIRC6 USP48 TRAP1 SLC31A1 ZFR TLE5 SP100 MEGF9 WWC1 RPL38 ZBTB35 RPS29 MAP2K1 RPL30 VPS72 YEATS2 TUBA1B PSMA7 FGD4 FAM120A
TUBB GPHN RDX CENPP SLC39A6 TENT4B PREX1 ERGIC1 PPFIBP1 IFIT3 MYO1E BRI3BP FCHO2 MELK PARP14 IMMT DCAF7 PLEC RPL32 PCSK6 MAP4K5 EPHA4 RPL11 MEA1 UBXN7
RPL7A COMMD1 FANCC SULT2B1 MCM6 ZNF91 ENO1 MLPH RPN1 SLC30A5 RALGAPA1 DTNA PRR14L CDIPT ITGB1 PIP5K1A NT5C2 GRB2 PTGES2 WWP2 UBE2Z SMARCA5 MPG KHDRBS1 CDC42BPA
SMARCD2 DAAM1 PTPRF TRIM25 RAI1 ZFP36L1 RPS6KB1 EPS15 PSMB5 PLCB1 NAV1 ATAD2B CREB1 POLK ABTB2 RPL29 CCDC57 SBF2 MTCL2 POTEF TMEM65 FOXO3 SARS2 SMG1 SEL1L
CBX5 SPTAN1 HMCN1 WARS1 UEVLD TUBD1 TCF20 IMMP2L GPAA1 CA12 CENPB DNMT1 G3BP2 SLC25A43 RPS2 ZFHX3 ADAR RIMS2 VIRMA PRIM2 AHCYL1 MCM3AP UBP1 DNAJC5 HELZ2
LRIF1 CALR IPO7 CLDN7 SCAMP3 WDFY3 KARS1 HSPH1 UBE3C PDS5B RABGAP1L PRKD2 TRAPPC9 CDC42BPB CRK MCM4 SERPINA2 ZRANB3 PARP9 ADIPOR2 IER3 CENPI ZHX3 APBB2 TPT1
TPD52L1 ATXN7 CADM1 LMX1B RPL12 TOB1 CCDC6 ITGA2 RANBP17 ITGB4 FBXO42 CCNT2 NDUFAF6 DHX15 NIPBL MECP2 CD2AP MAP3K2 TANC2 SERPINA3 CYB561 RAB7A RBL1 PMP22 YY1AP1
SMARCC1 EIF4G1 MKI67 TSC22D2 EHMT1 ACAP2 PPP1R12A ACTG1 OSBPL10 PITPNB USP32 KANK2 PPP3CA PRELID1 TLK2 SSR2 SYNGR2 SAMD9 HSPA5 RPL5 INO80D DDX56 TUBGCP2 RAP1B CAPZA2
SQLE AP1G1 EXT1 BAZ1A GIGYF2 GAPDH SLC38A10 CCT6A TCF7L2 LOC112694756 PDPR SEC24B TRIM24 COL12A1 ARMC9 ADRM1 FBH1 MRTFA PEAK1 PTPN1 CHPF ABCC3 SMG7 LARP4B SDHB
IGSF3 GPC6 EIF5 TBC1D16 IQGAP1 RPLP1 HELLS ZNF217 HNRNPU TAOK1 PRKDC GDI2 ST8SIA4 PSME4 SCLT1 RPS20 PHTF2 KLHDC10 CRIP2 SLC41A2 THEM4 SEPTIN9 RTF1 MCMBP ZNFX1
TMED10 RPL18A EIF4G3 PARP12 LARP1 PHB2 DIDO1 KIFBP PDIA3 SLC12A2 HNRNPC EIF4G2 AGPAT3 STAT1 KMT2C MTPN GOLM2 SMC3 PPP1R21 ST3GAL1 GAPVD1 PCNX2 PSMC3 DHX57 KPNB1
RANBP2 OSBPL8 RPS12 BMPR1B SEH1L CNBP APPBP2 CENPE POLE RPL23A MIA2 FLNA PATJ GALNT10 SS18L1 BTBD7 PTPRJ PFKP MAD1L1 UVRAG VTI1A IFIH1 LMBR1 PLEKHH2 RHOBTB3

Down-regulated or lower (500):
ABCA12, ABCA5, ABLIM1, ACIN1, ACLY, ACSL3, ADAMTS19, ADCY1, ADGRV1, ADPGK, AGAP3, AHCYL2, AHI1, AHNAK, AK1, ALCAM, ALMS1, AMFR, ANK3, ANKIB1, ANKRD13D, ANKS1B, ANXA3, AOPEP, AP2M1,
AP3B1, APOD, AREG, ARFGEF1, ARHGAP11B, ARHGEF28, ARMH3, ARPC2, ASH1L, ATF7IP, ATG7, ATIC, ATOSA, ATP13A2, ATP13A3, ATP1A4, ATP6V0A1, ATP6V0E1, ATP9A, ATRNL1, ATXN7L1, AVL9, B4GALT1, BAZ2B, BBX,
BCAS3, BCAS4, BCL2, BNIP3L, BOD1L1, BRAF, BRD10, BTBD6, BTG1, BTRC, CA8, CAAP1, CALCR, CANX, CAPZA1, CAPZB, CARMIL1, CBL, CBX4, CCDC125, CCDC91, CCN5, CD44, CD47, CDC50A,
CDK13, CELF1, CEMIP2, CENPF, CFAP161, CHD7, CLIC4, CLSTN2, CNKSR3, COPE, COX19, COX7A2, CREBBP, CRIM1, CSNK2A2, CST3, CTNNA1, DDX17, DDX27, DDX39B, DDX5, DDX55, DEK, DENR, DGKE,
DGKH, DHFR, DIAPH3, DIP2B, DMTF1, DNAJB6, DNAJC22, DNMBP, DOCK1, DOP1B, DPY19L4, DPY30, DSCAM, DSPP, DTNB, DYNC1H1, EAPP, ECHDC2, ECPAS, ECT2, EEIG1, EIF2AK1, ELAPOR1, ELF2, ELOF1,
ELOVL2, EMC4, EML1, EMP2, ENOX2, EPB41, EPHA6, EPS15L1, ERC1, ESRP1, ESYT1, ESYT2, ETFA, EVL, EVPL, EXOC6, EXOC6B, EXOSC1, EZR, FAF1, FAM174B, FBP1, FBXL17, FDPS, FER,
FGF12, FGF13, FHIP1A, FNIP1, FOS, FOXK1, FOXO1, FOXP1, FRYL, FUT8, FXR1, FZR1, GAA, GALC, GALNTL6, GATAD1, GFRA1, GNA14, GNGT1, GNPTAB, GOLGA2, GPATCH8, GPBP1L1, GPR137C, GPRC5A,
GPX4, GREB1, GRHL2, GTF2I, GTF2IRD1, GXYLT1, H2AC6, H2AZ2, H4C3, HDAC8, HERC2, HERC4, HIF1A, HIP1, HIVEP3, HMG20A, HOMER2, HS2ST1, HS3ST3A1, HSPA9, HSPB1, ICA1, ICE2, IDI1, IFI27,
IFI6, IGF1R, IGFBP4, IGFBP5, INPP4B, INSIG1, INTS6, IRS1, ITCH, ITPRID2, JMY, JUND, JUP, KATNBL1, KBTBD2, KDM2A, KDM3B, KDM5B, KIAA1217, KMT5B, KRT18, LCOR, LCORL, LDLR, LDLRAD4,
LONRF2, LPGAT1, LRMDA, LRP8, LRRFIP1, LRSAM1, LSM14A, LTBP1, LUC7L, LURAP1L, LYPLA1, MACO1, MACROD2, MAGED1, MAGED2, MALRD1, MAML3, MAP3K1, MAPK8, MAPKAPK2, MCL1, MDH2, MDM2, MDM4, MED13L,
MEF2A, MFN1, MGP, MIA3, MIS18BP1, MKNK2, MNAT1, MORF4L1, MORF4L2, MRPS34, MRPS35, MRTFB, MTDH, MTSS1, MUC1, MUC16, MYL12A, MYO16, MYO6, MZT2A, NAALADL2, NBEA, NCKAP5, NCOA2, NCOA3,
NCOR1, NDST1, NEBL, NEDD9, NFIB, NHS, NINL, NMD3, NOCT, NOS1AP, NPNT, NR6A1, NRBP1, NRCAM, NRDE2, NRIP1, NSMCE2, NUMA1, NUMB, NUP188, NXNL2, OGA, OLA1, ORC3, OSGIN2,
PACS1, PARD6B, PBX3, PCNT, PCSK2, PDCD4, PDSS2, PER2, PERP, PHF14, PIGL, PIK3CB, PIP4K2A, PKP4, PLEKHA6, PMEPA1, PNRC1, PPIA, PPM1D, PPM1E, PPP2R5A, PPP4R1, PRAG1, PRKCA, PRPF38B,
PRR11, PRRC2B, PSEN1, PTBP3, PTTG1IP, QKI, R3HDM2, RAB22A, RAB40C, RAB5A, RAB6A, RABGEF1, RAD21, RAD51B, RALGAPA2, RBM39, REEP5, RFX7, RGS6, RHEB, RIPK1, RIPOR3, RMND1, RMND5B, RNASE1,
RNF115, RNF13, RNF139, RNF149, RPL13A, RPL18, RPL4, RPLP2, RPRD2, RPS13, RPS18, RPS21, RPS24, RPS25, RPS4X, RPS6, RRP12, RSU1, RUFY2, RUNX1, S100A13, SACK1B, SAPCD2, SARAF, SASH1,
SCAF8, SCAPER, SCD, SCYL2, SELENOI, SEMA3C, SGMS1, SHANK2, SIAH2, SIPA1L1, SKIC3, SLC11A2, SLC24A1, SLC24A3, SLC25A25, SLC38A1, SLC38A2, SLC4A10, SLC9A1, SMAD5, SMCHD1, SMIM14, SMURF1, SMYD3, SNX4,
SNX9, SOS1, SPATA17, SPINT2, SPIRE1, SPOPL, SPPL2A, SREBF2, SRGAP1, SRPK2, SSBP4, ST3GAL3, ST8SIA6, STAT5B, STK24, STXBP5, SUCLG2, SUCO, SULF2, SYNE2, SYT1, SYT12, TAC4, TAOK3, TATDN1,
TBC1D9, TBL1X, TBL1XR1, TENM3, TFF1, TFRC, TGOLN2, THRB, THSD4, TM9SF3, TMED8, TMEM117, TMEM120B, TMEM205, TMEM245, TMEM64, TNFRSF12A, TNRC18, TOGARAM1, TOP2B, TPM4, TPR, TRAK2, TRIOBP, TRMT2B,
TRNT1, TSC22D1, TTC17, TTC19, TTC6, TTLL10, TUBG1, TUFM, UBA52, UBAC2, UBAP2, UBE2E2, UBE2H, UBE2K, UBTF, UGGT2, UQCR10, UQCRC1, USP25, USP54, VANGL1, VASP, VCL, VDAC2, VGLL4,
VMP1, VPS13B, VPS13C, WAPL, WDR59, WDR73, WIPI2, WSB1, XPO4, XPR1, XRCC4, XYLT1, YWHAE, ZBTB11, ZC3H8, ZCCHC2, ZDHHC20, ZER1, ZMAT2, ZNF148, ZNF292, ZNF704, ZNRF3, ZSWIM6, ZZZ3
